CPC006 DV90 6H-pnu 74654-80.0
Homo sapiens, Enrichr library LINCS L1000 Chem Pert

Set type: genes differentially expressed after treatment with a drug or compound
Resource: https://clue.io/

Up-regulated or higher (76):
ABR ACO2 ADH5 AFF1 ANXA2P1 ANXA2P2 APEH ARPC2 ATAD2 ATP11B BEX4 BMP15 BOP1 C14orf93 CA14 CACFD1 CACNB2 CCDC25 CCL18 CD44 CD53 CDC23 CDT1 CEP57 CETN1
CFAP68 CIB2 COL1A1 COL4A3 COL8A1 CRIM1 CSNK2A1 CUL4B CYP51A1 DHRS2 DNTTIP2 DPYD DR1 EDA EID1 EIF2S2 ERBIN ERLIN1 EXT2 FSTL3 GK2 GOLGA1 GPR22 GRWD1 GTF2E2
HCG4B HDAC6 HEMK1 HFE ICA1 IKZF1 INF2 LIMCH1 MAMLD1 MAU2 NSDHL NUSAP1 PRB1 PSMC6 PTPRF PTPRO PWP1 SCYL3 SLC27A3 TCERG1 TCF3 WASHC3 ZNF821 ZNF83 ZNF862
ZSCAN2

Down-regulated or lower (65):
ACOX1, ANGPT2, ANK2, AOX1, APOOL, ARL4C, ARMH3, AVEN, CBFA2T2, CBX8, CDC16, COLGALT2, COPZ1, CTSD, DAG1, DUSP7, DYRK2, EDA2R, ETF1, EXOSC4, FTSJ1, GABBR2, H2AC16, HOXD10, HTR3A,
HUS1, IFNA2, IGF2R, IL21R, INVS, IPO9, KDM4C, KDSR, LHCGR, LOC440434, LSR, MAP4K4, MELK, MTCL1, MTMR7, NBR1, NCR3, NEMP1, NGRN, NPEPL1, NPHS2, PCLAF, PKLR, PPIA, QPCTL,
REEP4, RETREG2, RFPL2, RNF34, RPA1, RPL18, RREB1, SERPINB13, SOX11, SPINK2, SSTR3, STK39, TNFRSF25, TRAM2, WASHC4
